Organism: Homo sapiens
Source: Harmonizome dataset LINCS L1000 CMAP CRISPR Knockout Consensus Signatures
Set type: gene perturbation
Association: gene-gene associations by differential expression of gene A following perturbation of gene B
Measurement: gene expression by L1000 assay

Increased expression (250):
IFIT1, ISG15, TNFSF10, IFI27, MX1, IFI44L, IFIT3, IFI6, CXCL8, OAS1, ISG20, BST2, HERC6, IFITM1, OAS3, IFI44, AIM2, HERPUD1, TRIM22, CD55, RIGI, BMP4, HLA-B, ASS1, NIBAN1,
CTSH, IRF9, TLK2, OAS2, USP18, KRT17, ZNF91, ADM, CXCL13, KRT14, DDX60, BTG2, STAT1, TNFAIP3, IKBKE, LAMB3, IRF7, HMOX1, MX2, RELB, CRK, CST1, IFIH1, RSAD2, DNAJB9,
EDN3, SLC6A14, RSL1D1, PLK2, PSMB8, RBM34, PARP12, MVP, PDZK1IP1, LGALS3BP, XAF1, TXLNA, HSPA1A, LBH, CXCL10, DUSP5, ZNF430, HLA-F, ANO1, OASL, JUNB, CRABP1, CDKN1A, HLA-C, DKK1,
KRT7, SP110, KLF6, UBE2L6, AKIRIN1, IL32, NFKBIA, SP100, SERPINB5, MYC, TDRD7, IFI16, CHAC1, CXCR4, DNAJB2, TNIP1, KDM3A, POU2AF1, PPP1R15A, IFIT5, ZKSCAN1, STAT6, PSAP, SLC25A6, IFIT2,
HMGCS1, HSPA5, DUSP4, RRAGC, RIOK3, REL, ASNS, PPFIBP2, CFB, SOD2, POLDIP2, GABRP, IER2, LAMC2, CA12, CEBPB, RAD23B, WARS1, TRIM14, P4HA2, SAMD9, MYO1C, RTP4, MBOAT7, ATF3,
CEACAM1, SERINC1, PLAUR, IFI35, S100A2, LIF, LITAF, HLA-E, GSDME, CCN3, GBP2, LY96, TENT5A, ACTB, LSM5, TNFAIP8, SHFL, PRSS21, CCNB1IP1, DDIT3, TNFRSF10B, MYBPC1, EGR1, TAP1, KRT1,
ZNF394, TOMM20, PIGB, AKAP8, LAMP3, HERC5, CHRNA1, ACTC1, EEIG1, IL11, IFITM3, AMPD3, TP63, PODXL, LPP, NEFH, NES, RPL36, PFDN4, KRT23, POSTN, TRIP6, MYOF, ARMCX2, PFKP,
POLR1D, SLC7A11, BCAS4, CD163, RAB11FIP1, COG7, EIF3M, MCM2, INPP4B, CTTN, IL6, MOAP1, AKAP8L, NEFM, BAX, SNAP25, LYN, BEX3, PHF11, ZC3HAV1, CRABP2, PLSCR1, CST4, AMDHD2, EIF2AK2,
ZNF281, SNHG14, CAVIN3, TAOK3, CEMIP, CCNG1, DNAJC7, BTG1, HCP5, GDF15, UBB, TARS1, TIPARP, TFF1, SLC38A1, NKX3-1, OLFML2A, CHI3L2, SOWAHC, BSG, BMP2, MPHOSPH8, DDR2, LAMA3, TIMM22,
TRANK1, HSPB1, RPS17, GPRC5A, ZC3H12A, KPNB1, MICAL2, LGALS8, HLA-A, TNFRSF17, IER5, IMPA1, SVIL, LRP4, CAPN3, OXA1L, FNDC3B, GABARAPL1, SAT1, TAGLN2, ARPC3, CA2, VGLL4, TNFRSF12A, MXI1

Decreased expression (249):
FGFR3, SSBP2, BGN, DCXR, NUDT9, AEBP1, PPP1R3C, C7, CXCL12, IL1R1, SPARC, UGT2B28, S100P, CRIP2, ACAT2, HMGB3, TSPAN13, ADIRF, PPP3CA, CLU, PDGFRA, HBB, CRISP3, VCAM1, TSPAN12,
SRPX, TMEM47, SPON1, FASN, LYZ, WT1, ID4, NR2F1, AGTR1, DEFA4, MLF1, IDH2, CCNF, NPTX2, SELENOP, TSPAN7, NTS, ARHGAP29, DHCR24, GSTM3, CTSK, SORL1, SNCA, SLC3A1, RPS4Y1,
PRKD1, APMAP, TMT1A, ADGRG6, ASPN, GAS1, CPT1A, HTRA1, RALB, DCN, RAB20, CAMP, PRKAR2B, BLNK, ASRGL1, AKR7A2, H1-2, CP, LRRC17, CYBRD1, ENG, IGFBP5, ANPEP, CETN2, UCHL1,
TCF21, POGLUT2, RPS6KA2, EPCAM, DOCK4, HMGN5, CD320, ERG, COL5A2, FGFR4, CLDN10, HADHA, BCAT2, POLD2, GSTA1, SAP30, CASP2, C11orf71, MT1M, TMSB15A, ZFPM2, GPM6A, RPA3, ISYNA1, KIF18B,
TBC1D16, XYLT1, DPYSL3, COBLL1, COLEC12, TMEM231, LRRC15, S100A8, COMP, ST6GAL1, YKT6, DLK1, THY1, MAGEA3, EFHC2, COL1A2, DKK3, GBE1, BMI1, FRZB, AGR2, ARL3, TPSAB1, SYBU, ALDH4A1,
H2AX, C1QTNF3, ALOX5, EHHADH, DYNC2H1, NID2, LAMP5, LHFPL6, CD9, MT1E, SRGN, SPC25, CDC7, FHOD1, ABCD3, MAGED1, KCNE4, RARRES2, LEPR, S100A9, SERPINE2, METRN, PTGER2, PLXNB2, ADGRL4,
KAZN, GRAMD1C, CDKN2C, ACAT1, ABCC4, TMEM50B, MYO5C, BCHE, RPGRIP1L, COL3A1, CFI, PLA2G12A, LYVE1, CHI3L1, SCNN1A, UQCRC1, NECTIN3, KIF15, GJA1, CEACAM8, THAP11, TARDBP, EPHX1, MT1F, GUCY1B1,
UNC119B, CHMP6, CYTL1, CENPX, NEBL, MPC1, C5AR1, CTNNAL1, DMD, FAM107A, PDGFC, PTPRD, SLC44A4, ENPP4, SAMSN1, RAB13, HMMR, ZNF329, MXRA7, CACNA1D, XPNPEP1, SSX2IP, LDLRAD4, COLEC11, USP46,
PCCA, PDGFRB, LGR4, AADAC, TMEM106C, PLEK, EPYC, HS2ST1, TEX30, NUTF2, STEAP1, TMEM97, MYBL2, TMEM100, CRISPLD2, DDHD2, ABCA8, COMT, ITGA4, BRCA1, HOPX, BICC1, PON2, BIRC5, NOTCH2,
HBD, PRKD3, FBXO5, PTPRN2, NID1, GPX3, ALDOC, CPE, ADD3, ELN, RAI2, OIP5, PFKFB3, ALDH1A1, SNRNP25, GPNMB, HS3ST1, JRKL, ESPL1, POLR2G, PCK1, MAL, CALD1, ECM2

Gene set: COL4A4
collagen, type IV, alpha 4. This gene encodes one of the six subunits of type IV collagen, the major structural component of basement membranes. This particular collagen IV subunit, however, is only found in a subset of basement membranes. Like the other members of the type IV collagen gene family, this gene is organized in a head-to-head conformation with another type IV collagen gene so that each gene pair shares a common promoter. Mutations in this gene are associated with type II autosomal recessive Alport syndrome (hereditary glomerulonephropathy) and with familial benign hematuria (thin basement membrane disease). Two transcripts, differing only in their transcription start sites, have been identified for this gene and, as is common for collagen genes, multiple polyadenylation sites are found in the 3' UTR. [provided by RefSeq, Jul 2008] (NCBI Entrez Gene Database, 1286)
Link: https://ncbi.nlm.nih.gov/gene/1286
